CPC014 PHH 24H-st4062971-10.0
Homo sapiens, Enrichr library LINCS L1000 Chem Pert

Set type: genes differentially expressed after treatment with a drug or compound
Resource: https://clue.io/

Up-regulated or higher (9):
ADCY2 ATP2A3 CLN8 CPNE6 CTH KIF20A NBR1 THAP11 TLE6

Down-regulated or lower (26):
- DHRS2 (dehydrogenase/reductase 2)
- H2AC11 (H2A clustered histone 11)
- CLN5 (CLN5 lysosomal BMP synthase)
- ZSCAN18 (zinc finger and SCAN domain containing 18)
- ZDHHC6 (zDHHC palmitoyltransferase 6)
- APMAP (adipocyte plasma membrane associated protein)
- C6orf62 (chromosome 6 open reading frame 62)
- TMEM97 (transmembrane protein 97)
- DNAJC9 (DnaJ heat shock protein family (Hsp40) member C9)
- HLA-DRA (major histocompatibility complex, class II, DR alpha)
- ADSS2 (adenylosuccinate synthase 2)
- CDK2 (cyclin dependent kinase 2)
- ACADL (acyl-CoA dehydrogenase long chain)
- CCL18 (C-C motif chemokine ligand 18)
- ANXA11 (annexin A11)
- AFF1 (ALF transcription elongation factor 1)
- ZSCAN5A (zinc finger and SCAN domain containing 5A)
- CD163 (CD163 molecule)
- CXCR3 (C-X-C motif chemokine receptor 3)
- DDX19A (DEAD-box helicase 19A)
- MOG (myelin oligodendrocyte glycoprotein)
- ATP9A (ATPase phospholipid transporting 9A)
- KIR3DX1 (killer cell immunoglobulin like receptor, three Ig domains X1 (pseudogene))
- P2RY13 (purinergic receptor P2Y13)
- GMDS (GDP-mannose 4,6-dehydratase)
- NAXD (NAD(P)HX dehydratase)
